BE-51-FL19_0.01uM
Homo sapiens, Harmonizome dataset NIBR DRUG-seq U2OS MoA Box Gene Expression Profiles

Dose=0.01uM (Novartis)

Set type: drug perturbation
Association: gene-drug perturbation associations by differential expression of gene following drug perturbation
Measurement: gene expression by RNA-seq

Decreased expression (11):
TOR1B, AKT2, PAICS, GAR1, GPAT4, PARP3, ELOA, HAUS8, FAM89B, IGF1R, SS18L2
